Gene set: CPC006 HT115 6H-tg101348-11.1
Species: Homo sapiens
Database: Enrichr library LINCS L1000 Chem Pert
Set type: genes differentially expressed after treatment with a drug or compound
Resource: https://clue.io/

Up-regulated or higher (134):
- ABI2 (abl interactor 2)
- ABR (ABR activator of RhoGEF and GTPase)
- ADH5 (alcohol dehydrogenase 5 (class III), chi polypeptide)
- AHCYL2 (adenosylhomocysteinase like 2)
- AKAP13 (A-kinase anchoring protein 13)
- ALG12 (ALG12 alpha-1,6-mannosyltransferase)
- ALOX5AP (arachidonate 5-lipoxygenase activating protein)
- AMDHD2 (amidohydrolase domain containing 2)
- ANKRA2 (ankyrin repeat family A member 2)
- ANO10 (anoctamin 10)
- APMAP (adipocyte plasma membrane associated protein)
- APOE (apolipoprotein E)
- APRT (adenine phosphoribosyltransferase)
- ARHGAP28 (Rho GTPase activating protein 28)
- ARHGAP33 (Rho GTPase activating protein 33)
- ARHGAP35 (Rho GTPase activating protein 35)
- ASAP2 (ArfGAP with SH3 domain, ankyrin repeat and PH domain 2)
- ASAP3 (ArfGAP with SH3 domain, ankyrin repeat and PH domain 3)
- ATP6V0A2 (ATPase H+ transporting V0 subunit a2)
- ATXN2L (ataxin 2 like)
- BAP1 (BRCA1 associated deubiquitinase 1)
- BAZ2A (bromodomain adjacent to zinc finger domain 2A)
- BCL7C (BAF chromatin remodeling complex subunit BCL7C)
- BMP15 (bone morphogenetic protein 15)
- BNIP3 (BCL2 interacting protein 3)
- C11orf71 (chromosome 11 open reading frame 71)
- C1orf116 (chromosome 1 open reading frame 116)
- C1QBP (complement C1q binding protein)
- CAPN10 (calpain 10)
- CAPN9 (calpain 9)
- CARMIL1 (capping protein regulator and myosin 1 linker 1)
- CCND1 (cyclin D1)
- CCND2 (cyclin D2)
- CD44 (CD44 molecule (IN blood group))
- CEP68 (centrosomal protein 68)
- CFH (complement factor H)
- CGA (glycoprotein hormones, alpha polypeptide)
- CHMP4A (charged multivesicular body protein 4A)
- CLEC10A (C-type lectin domain containing 10A)
- CLU (clusterin)
- CMAS (cytidine monophosphate N-acetylneuraminic acid synthetase)
- CNPPD1 (cyclin Pas1/PHO80 domain containing 1)
- COL18A1 (collagen type XVIII alpha 1 chain)
- COL4A3 (collagen type IV alpha 3 chain)
- COPS7B (COP9 signalosome subunit 7B)
- COPS8 (COP9 signalosome subunit 8)
- COPZ1 (coat protein complex I subunit zeta 1)
- CYP2C9 (cytochrome P450 family 2 subfamily C member 9)
- DLEC1 (DLEC1 cilia and flagella associated protein)
- DR1 (down-regulator of transcription 1)
- DYRK2 (dual specificity tyrosine phosphorylation regulated kinase 2)
- EDEM3 (ER degradation enhancing alpha-mannosidase like protein 3)
- EI24 (EI24 autophagy associated transmembrane protein)
- EN1 (engrailed homeobox 1)
- ENPP1 (ectonucleotide pyrophosphatase/phosphodiesterase 1)
- ENSA (endosulfine alpha)
- FAM174C (family with sequence similarity 174 member C)
- FAM182B (family with sequence similarity 182 member B)
- FBXO24 (F-box protein 24)
- FOSL2 (FOS like 2, AP-1 transcription factor subunit)
- FOXC2 (forkhead box C2)
- GET3 (guided entry of tail-anchored proteins factor 3, ATPase)
- GGCX (gamma-glutamyl carboxylase)
- GJB3 (gap junction protein beta 3)
- GPRASP3 (G protein-coupled receptor associated sorting protein family member 3)
- GTF2H3 (general transcription factor IIH subunit 3)
- HAX1 (HCLS1 associated protein X-1)
- HLA-DRA (major histocompatibility complex, class II, DR alpha)
- HMOX1 (heme oxygenase 1)
- HNF4G (hepatocyte nuclear factor 4 gamma)
- HNRNPA3 (heterogeneous nuclear ribonucleoprotein A3)
- HTR5A (5-hydroxytryptamine receptor 5A)
- ID4 (inhibitor of DNA binding 4)
- IFT122 (intraflagellar transport 122)
- IFT81 (intraflagellar transport 81)
- IGF1R (insulin like growth factor 1 receptor)
- IGHM (immunoglobulin heavy constant mu)
- IL22RA1 (interleukin 22 receptor subunit alpha 1)
- ITIH4 (inter-alpha-trypsin inhibitor heavy chain 4)
- ITSN2 (intersectin 2)
- JMJD7 (jumonji domain containing 7)
- JUN (Jun proto-oncogene, AP-1 transcription factor subunit)
- KCND3 (potassium voltage-gated channel subfamily D member 3)
- KCNK5 (potassium two pore domain channel subfamily K member 5)
- KIF15 (kinesin family member 15)
- LPCAT4 (lysophosphatidylcholine acyltransferase 4)
- LSM14A (LSM14A mRNA processing body assembly factor)
- MEAK7 (MTOR associated protein MEAK7)
- MIA2 (MIA SH3 domain ER export factor 2)
- MOG (myelin oligodendrocyte glycoprotein)
- NABP1 (nucleic acid binding protein 1)
- NBR1 (NBR1 autophagy cargo receptor)
- NCR3 (natural cytotoxicity triggering receptor 3)
- NOTCH1 (notch receptor 1)
- NPRL2 (NPR2 like, GATOR1 complex subunit)
- NR3C1 (nuclear receptor subfamily 3 group C member 1)
- NRG1 (neuregulin 1)
- NRSN2 (neurensin 2)
- NRTN (neurturin)
- ODR4 (odr-4 GPCR localization factor homolog)
- OGFOD3 (2-oxoglutarate and iron dependent oxygenase domain containing 3)
- OGT (O-linked N-acetylglucosamine (GlcNAc) transferase)
- OR10J1 (olfactory receptor family 10 subfamily J member 1)
- P2RY13 (purinergic receptor P2Y13)
- P4HA2 (prolyl 4-hydroxylase subunit alpha 2)
- PAGR1 (PAXIP1 associated glutamate rich protein 1)
- PARD3 (par-3 family cell polarity regulator)
- PIGF (phosphatidylinositol glycan anchor biosynthesis class F)
- PLPBP (pyridoxal phosphate binding protein)
- PNP (purine nucleoside phosphorylase)
- PPP1R14B (protein phosphatase 1 regulatory inhibitor subunit 14B)
- PRCP (prolylcarboxypeptidase)
- PRDM5 (PR/SET domain 5)
- PRPF18 (pre-mRNA processing factor 18)
- PTCD1 (pentatricopeptide repeat domain 1)
- PTPN21 (protein tyrosine phosphatase non-receptor type 21)
- RAB11B (RAB11B, member RAS oncogene family)
- RELB (RELB proto-oncogene, NF-kB subunit)
- RNF19A (ring finger protein 19A, RBR E3 ubiquitin protein ligase)
- RNMT (RNA guanine-7 methyltransferase)
- SKP1 (S-phase kinase associated protein 1)
- SZRD1 (SUZ RNA binding domain containing 1)
- TAF1A (TATA-box binding protein associated factor, RNA polymerase I subunit A)
- TAX1BP1 (Tax1 binding protein 1)
- TBC1D9B (TBC1 domain family member 9B)
- TBX10 (T-box transcription factor 10)
- TCP10L3 (t-complex 10 like 3 (pseudogene))
- TLCD3A (TLC domain containing 3A)
- TM4SF1 (transmembrane 4 L six family member 1)
- TMEM230 (transmembrane protein 230)
- TMEM97 (transmembrane protein 97)
- UTP14A (UTP14A small subunit processome component)
- XK (X-linked Kx blood group antigen, Kell and VPS13A binding protein)
- ZNF91 (zinc finger protein 91)

Down-regulated or lower (102):
- GABRA4 (gamma-aminobutyric acid type A receptor subunit alpha4)
- ATRN (attractin)
- GPD2 (glycerol-3-phosphate dehydrogenase 2)
- FEV (FEV transcription factor, ETS family member)
- CDC42EP2 (CDC42 effector protein 2)
- PPP2R5D (protein phosphatase 2 regulatory subunit B'delta)
- NUS1P3 (NUS1 pseudogene 3)
- CEP57 (centrosomal protein 57)
- CNDP2 (carnosine dipeptidase 2)
- PRR15L (proline rich 15 like)
- MAU2 (MAU2 sister chromatid cohesion factor)
- GFPT1 (glutamine--fructose-6-phosphate transaminase 1)
- CPM (carboxypeptidase M)
- PXN (paxillin)
- AGRN (agrin)
- DMAC2L (distal membrane arm assembly component 2 like)
- RNF34 (ring finger protein 34)
- HOXD10 (homeobox D10)
- CACNB1 (calcium voltage-gated channel auxiliary subunit beta 1)
- HFE (homeostatic iron regulator)
- ATP6V1E1 (ATPase H+ transporting V1 subunit E1)
- AKR1C1 (aldo-keto reductase family 1 member C1)
- PMP22 (peripheral myelin protein 22)
- EIF1AX (eukaryotic translation initiation factor 1A X-linked)
- COLEC11 (collectin subfamily member 11)
- DKC1 (dyskerin pseudouridine synthase 1)
- JADE2 (jade family PHD finger 2)
- NUSAP1 (nucleolar and spindle associated protein 1)
- BICD2 (BICD cargo adaptor 2)
- NALF2 (NALCN channel auxiliary factor 2)
- DPF2 (double PHD fingers 2)
- EPHA2 (EPH receptor A2)
- HS3ST1 (heparan sulfate-glucosamine 3-sulfotransferase 1)
- CRISP3 (cysteine rich secretory protein 3)
- CCL5 (C-C motif chemokine ligand 5)
- FMO2 (flavin containing dimethylaniline monoxygenase 2)
- CD47 (CD47 molecule)
- ARHGAP25 (Rho GTPase activating protein 25)
- RPL39L (ribosomal protein L39 like)
- BAHCC1 (BAH domain and coiled-coil containing 1)
- EHMT1 (euchromatic histone lysine methyltransferase 1)
- IKBKE (inhibitor of nuclear factor kappa B kinase subunit epsilon)
- GPAA1 (glycosylphosphatidylinositol anchor attachment 1)
- RECK (reversion inducing cysteine rich protein with kazal motifs)
- CRB1 (crumbs cell polarity complex component 1)
- JMJD6 (jumonji domain containing 6, arginine demethylase and lysine hydroxylase)
- EMC7 (ER membrane protein complex subunit 7)
- DUSP7 (dual specificity phosphatase 7)
- VPS26C (VPS26 endosomal protein sorting factor C)
- DAXX (death domain associated protein)
- CYB5A (cytochrome b5 type A)
- SH3BP5 (SH3 domain binding protein 5)
- MAPKAPK2 (MAPK activated protein kinase 2)
- PTPRK (protein tyrosine phosphatase receptor type K)
- AQP1 (aquaporin 1 (Colton blood group))
- CLDN7 (claudin 7)
- AOX1 (aldehyde oxidase 1)
- BCR (BCR activator of RhoGEF and GTPase)
- RFX5 (regulatory factor X5)
- ATG3 (autophagy related 3)
- GPATCH8 (G-patch domain containing 8)
- SMNDC1 (survival motor neuron domain containing 1)
- CRK (CRK proto-oncogene, adaptor protein)
- GH1 (growth hormone 1)
- ATP2C1 (ATPase secretory pathway Ca2+ transporting 1)
- MISP (mitotic spindle positioning)
- INVS (inversin)
- DDX28 (DEAD-box helicase 28)
- PTK2B (protein tyrosine kinase 2 beta)
- SESN1 (sestrin 1)
- CD6 (CD6 molecule)
- RMC1 (regulator of MON1-CCZ1)
- EXTL1 (exostosin like glycosyltransferase 1)
- ABHD2 (abhydrolase domain containing 2, acylglycerol lipase)
- CTSD (cathepsin D)
- NCK2 (NCK adaptor protein 2)
- CASP3 (caspase 3)
- PCM1 (pericentriolar material 1)
- PHKB (phosphorylase kinase regulatory subunit beta)
- AP2S1 (adaptor related protein complex 2 subunit sigma 1)
- BACE1 (beta-secretase 1)
- B3GALT1 (beta-1,3-galactosyltransferase 1)
- PLXNA1 (plexin A1)
- NRAS (NRAS proto-oncogene, GTPase)
- CDKN2AIP (CDKN2A interacting protein)
- POP4 (POP4 ribonuclease P/MRP subunit)
- EPS8 (EGFR pathway substrate 8, signaling adaptor)
- PSMD10 (proteasome 26S subunit, non-ATPase 10)
- AGK (acylglycerol kinase)
- AHNAK (AHNAK nucleoprotein)
- CPNE6 (copine 6)
- MST1R (macrophage stimulating 1 receptor)
- EHD1 (EH domain containing 1)
- COPB2 (coat protein complex I subunit beta 2)
- FKBP1A (FKBP prolyl isomerase 1A)
- USP14 (ubiquitin specific peptidase 14)
- PCLAF (PCNA clamp associated factor)
- LPGAT1 (lysophosphatidylglycerol acyltransferase 1)
- TIMM9 (translocase of inner mitochondrial membrane 9)
- NPBWR2 (neuropeptides B and W receptor 2)
- CASP10 (caspase 10)
- ATXN7L1 (ataxin 7 like 1)
